LPCAT4
Homo sapiens, Harmonizome dataset CM4AI KOLF21J CRISPRi Gene Perturbation Atlas

lysophosphatidylcholine acyltransferase 4. Members of the 1-acylglycerol-3-phosphate O-acyltransferase (EC 2.3.1.51) family, such as AGPAT7, catalyze the conversion of lysophosphatidic acid (LPA) to phosphatidic acid (PA), a precursor in the biosynthesis of all glycerolipids. Both LPA and PA are involved in signal transduction (Ye et al., 2005 [PubMed 16243729]).[supplied by OMIM, May 2008] (NCBI Entrez Gene Database, 254531)

Set type: gene perturbation
Association: gene-gene perturbation associations by differential expression of gene A following perturbation of gene B
Measurement: gene expression by RNA-seq

Increased expression (275):
ACTA1, BTK, MAGEA4, NDST4, SERPINE3, NCF1, DDN, TNFSF15, KCNJ9, TNFSF13, FCRL5, SLC9C2, EGFL6, SERPINA11, NPPC, OR8D4, NXPE1, SNX20, OR2A25, XPNPEP2, INHBC, EGFLAM, NPAP1, SCG2, SLC26A3,
LIPH, UBE2U, TRPV6, HMX2, LVRN, PNLDC1, STAP1, PMCH, DDX53, SGCA, FGF4, SCIN, FAM81B, NRSN1, SPHK1, RNF133, MRC1, BAAT, HERPUD2, PTGER4, SMPX, KCNE2, COL15A1, NPIPA8, LRRC63,
CRYGC, FAM216B, LGALS2, MEIG1, FCGR2A, LOC124901449, SIM1, PLN, ELOVL3, DNAAF1, C9orf43, RSPH4A, APOBEC3H, TREX2, NHLH1, SRPK3, IMPG2, PNLIPRP2, GBP3, RAB6D, CIMIP4, DEFB109B, CIMIP3, GREP1, DUSP29,
VXN, CFAP141, CFAP119, HJV, NSG2, SMIM36, REP15, FAM228A, PRRT4, SLC9A2, SH3TC2, BHLHA9, AWAT2, AWAT1, TLR7, OR2A14, SIM2, TMEM236, AMHR2, SPDYE17, CLDN23, VCX3A, C15orf62, GATA4, DYNAP,
HNF1A, HNF1B, DLK1, IL16, LRRC71, FMR1NB, SAMD11, IL1R2, SP140, KPNA7, DYDC1, SLC17A3, PIH1D2, BTNL8, AQP4, VNN2, DUOX2, LRRIQ3, ZNF547, INHA, SERINC4, RGS11, GRIN1, SERPIND1, TBPL2,
GBA3, MBOAT4, APOH, TP53AIP1, NPPA, EBF4, GAGE10, GAB3, NOG, KCNF1, ESAM, EFCAB12, MSMP, CLUL1, ABLIM3, KCNA2, KCNA5, IL26, OTP, ARHGAP40, GBX2, SFTA2, OTOP2, NTN5, C22orf42,
SHISA8, CCL15, VWA3B, MLIP, SAMD5, ITGA10, KCNV1, FGR, NT5DC4, SIGLEC16, TEX29, ANKRD2, TMEM215, AMER2, ACKR3, MAEL, SLC34A2, EPO, PSORS1C2, PADI4, VTN, PADI1, TGM1, RAD21, POTEF,
BPIFC, TMEM156, MMP3, SLCO1C1, MYOZ2, SPINT4, GHRH, SKP2, AZIN2, ANKRD30B, PTGDS, KRTAP13-4, ANKRD33, LOXL4, GFUS, MYH3, VCP, GDF5, HRC, FIS1, GPATCH8, TOX2, ARHGEF12, YARS2, SDS,
SLC11A1, SHISA4, SYCP1, FBXO46, CTH, TDRD1, KCNJ2, SMIM41, PIK3R5, GPR18, FA2H, PKP3, EPOP, ENO3, SH3RF1, SLC25A10, LINC02983, TNRC6A, COL9A1, FBXO28, GAPVD1, KANSL2, GSTK1, H2BC14, HSPE1,
SAMD12, FXN, GARIN1B, MTCP1, TRPM6, VASH1, FAABTP, PPP2R2C, SPA17, RFXAP, SOX6, GARS1, F2R, MRPL38, NAXD, USF2, CACNA1E, IST1, TRIM27, CTNNBL1, NR2C2, SHPRH, ZBTB1, ANPEP, NOSTRIN,
CARD11, OTUD7B, SYF2, OSBPL7, TMEM171, PROKR1, ZC3H11A, MICALL2, SP140L, CLTRN, GLIS1, SNAPC1, UGT3A1, ELMO3, PYGM, GDF15, GOLGA6L10, TIGD6, ARMH3, SH3BGRL, SF3A1, PSMD2, PMM2, TMEM14B, SLC27A6

Decreased expression (127):
- MSH4 (mutS homolog 4)
- GEM (GTP binding protein overexpressed in skeletal muscle)
- ADCK5 (aarF domain containing kinase 5)
- JAK3 (Janus kinase 3)
- PPP1R1B (protein phosphatase 1 regulatory inhibitor subunit 1B)
- PEX10 (peroxisomal biogenesis factor 10)
- DHDDS (dehydrodolichyl diphosphate synthase subunit)
- C16orf86 (chromosome 16 open reading frame 86)
- ASAH2B (N-acylsphingosine amidohydrolase 2B)
- TOM1L2 (target of myb1 like 2 membrane trafficking protein)
- H1-1 (H1.1 linker histone, cluster member)
- RAB27B (RAB27B, member RAS oncogene family)
- HERC6 (HECT and RLD domain containing E3 ubiquitin protein ligase family member 6)
- NAT1 (N-acetyltransferase 1)
- TUBGCP6 (tubulin gamma complex component 6)
- HTRA3 (HtrA serine peptidase 3)
- ZSCAN25 (zinc finger and SCAN domain containing 25)
- SLC9B2 (solute carrier family 9 member B2)
- TRMT2A (tRNA methyltransferase 2A)
- KIAA2012 (KIAA2012)
- TGM2 (transglutaminase 2)
- ACP3 (acid phosphatase 3)
- GPRC5D (G protein-coupled receptor class C group 5 member D)
- DPPA3 (developmental pluripotency associated 3)
- KCND1 (potassium voltage-gated channel subfamily D member 1)
- ITGB1BP2 (integrin subunit beta 1 binding protein 2)
- SLC37A2 (solute carrier family 37 member 2)
- HCST (hematopoietic cell signal transducer)
- TERB1 (telomere repeat binding bouquet formation protein 1)
- NHLRC1 (NHL repeat containing E3 ubiquitin protein ligase 1)
- KCNAB3 (potassium voltage-gated channel subfamily A regulatory beta subunit 3)
- DSCAML1 (DS cell adhesion molecule like 1)
- COL6A6 (collagen type VI alpha 6 chain)
- PEX12 (peroxisomal biogenesis factor 12)
- ARHGAP15 (Rho GTPase activating protein 15)
- TNFRSF18 (TNF receptor superfamily member 18)
- KRTDAP (keratinocyte differentiation associated protein)
- ARHGDIG (Rho GDP dissociation inhibitor gamma)
- IZUMO3 (IZUMO family member 3)
- HCRTR1 (hypocretin receptor 1)
- ANKRD36B (ankyrin repeat domain 36B)
- SYTL5 (synaptotagmin like 5)
- ADGRD1 (adhesion G protein-coupled receptor D1)
- DUSP26 (dual specificity phosphatase 26)
- UPK1A (uroplakin 1A)
- ALAS2 (5'-aminolevulinate synthase 2)
- MAOB (monoamine oxidase B)
- MAP3K19 (mitogen-activated protein kinase kinase kinase 19)
- ALDH1L1 (aldehyde dehydrogenase 1 family member L1)
- COL17A1 (collagen type XVII alpha 1 chain)
- CD53 (CD53 molecule)
- GUCA1A (guanylate cyclase activator 1A)
- KDM8 (lysine demethylase 8 (putative))
- MDP1 (magnesium dependent phosphatase 1)
- PIGP (phosphatidylinositol glycan anchor biosynthesis class P)
- ZHX1 (zinc fingers and homeoboxes 1)
- S1PR5 (sphingosine-1-phosphate receptor 5)
- LHFPL1 (LHFPL tetraspan subfamily member 1)
- CNTNAP3B (contactin associated protein family member 3B)
- CMTM1 (CKLF like MARVEL transmembrane domain containing 1)
- FRZB (frizzled related protein)
- PIK3CB (phosphatidylinositol-4,5-bisphosphate 3-kinase catalytic subunit beta)
- FIGN (fidgetin, microtubule severing factor)
- RBM4 (RNA binding motif protein 4)
- ZNRD2 (zinc ribbon domain containing 2)
- MBD4 (methyl-CpG binding domain 4, DNA glycosylase)
- CSPG5 (chondroitin sulfate proteoglycan 5)
- NPIPB6 (nuclear pore complex interacting protein family member B6)
- ZNF554 (zinc finger protein 554)
- PRELID3A (PRELI domain containing 3A)
- HSPH1 (heat shock protein family H (Hsp110) member 1)
- ATG16L1 (autophagy related 16 like 1)
- MBNL2 (muscleblind like splicing regulator 2)
- AMPD3 (adenosine monophosphate deaminase 3)
- INTS12 (integrator complex subunit 12)
- DDX60 (DExD/H-box helicase 60)
- LYSMD2 (LysM domain containing 2)
- MFSD11 (major facilitator superfamily domain containing 11)
- METTL26 (methyltransferase like 26)
- LRRFIP1 (LRR binding FLII interacting protein 1)
- TMEM18 (transmembrane protein 18)
- PLEKHH3 (pleckstrin homology, MyTH4 and FERM domain containing H3)
- MRPL36 (mitochondrial ribosomal protein L36)
- KIAA1191 (KIAA1191)
- WWP2 (WW domain containing E3 ubiquitin protein ligase 2)
- PDGFD (platelet derived growth factor D)
- PRKCQ (protein kinase C theta)
- HIPK3 (homeodomain interacting protein kinase 3)
- RAB3C (RAB3C, member RAS oncogene family)
- STRN4 (striatin 4)
- NONO (non-POU domain containing octamer binding)
- GRHPR (glyoxylate and hydroxypyruvate reductase)
- NELFE (negative elongation factor complex member E)
- RUNX1T1 (RUNX1 partner transcriptional co-repressor 1)
- MAP1LC3B2 (microtubule associated protein 1 light chain 3 beta 2)
- ZNG1A (Zn regulated GTPase metalloprotein activator 1A)
- MAPT (microtubule associated protein tau)
- ETAA1 (ETAA1 activator of ATR kinase)
- ZNF90 (zinc finger protein 90)
- MCCC2 (methylcrotonyl-CoA carboxylase subunit 2)
- MARK3 (microtubule affinity regulating kinase 3)
- DBNL (drebrin like)
- MFSD12 (major facilitator superfamily domain containing 12)
- ESPN (espin)
- IPO5 (importin 5)
- PCGF1 (polycomb group ring finger 1)
- CCDC74B (coiled-coil domain containing 74B)
- SMAD9 (SMAD family member 9)
- CARMIL3 (capping protein regulator and myosin 1 linker 3)
- H2BC12 (H2B clustered histone 12)
- SRD5A3 (steroid 5 alpha-reductase 3)
- TTN (titin)
- RPS10 (ribosomal protein S10)
- ATRX (ATRX chromatin remodeler)
- SBF2 (SET binding factor 2)
- TRAF2 (TNF receptor associated factor 2)
- NBPF19 (NBPF member 19)
- L2HGDH (L-2-hydroxyglutarate dehydrogenase)
- RAD51 (RAD51 recombinase)
- DROSHA (drosha ribonuclease III)
- KAT2A (lysine acetyltransferase 2A)
- SOAT1 (sterol O-acyltransferase 1)
- SUB1 (SUB1 regulator of transcription)
- GMCL1 (germ cell-less 1, spermatogenesis associated)
- ARFRP1 (ARF related protein 1)
- GUCD1 (guanylyl cyclase domain containing 1)
- SUFU (SUFU negative regulator of hedgehog signaling)
